IU1
Homo sapiens, Enrichr library LINCS L1000 Chem Pert Consensus Sigs

Set type: genes differentially expressed after treatment with a drug or compound
Resource: https://maayanlab.cloud/sigcom-lincs/#/Download

Up-regulated or higher (248):
ABHD2, ACKR3, ACTC1, ACTG2, ADAM28, ALCAM, ALDH3A1, ALOX5AP, AMD1, ANOS1, ANXA10, AOPEP, APOC1, APOE, APOLD1, AQP3, ARHGDIB, ARPC3, ATP8B1, ATP8B4, BAD, BEX1, BGN, BHLHE41, BHMT,
BMP4, BRIP1, C1QB, C2CD5, CALB1, CAPG, CASP10, CASP2, CCN1, CDH6, CDKAL1, CEACAM5, CFH, CHGB, CLDN10, CLU, CNN1, CNR1, COG7, COL1A2, COL3A1, COXFA4L2, CRIP1, CSRP2, CST1,
CST4, CSTA, CTNNB1, CTPS1, CTSC, CTSH, CXADR, CXCL14, CXCL5, CXCL6, CXCL8, CYBA, CYP1A2, CYP2A6, DACH1, DDX3Y, DEFB1, DES, DNAJC12, DPM3, DPYSL2, DPYSL3, DUOX2, EIF1AY, EIF5A,
ELF5, EPHA2, EPS8, ERMP1, ESRP1, FAM184A, FAR2, FBP1, FBXW12, FCGBP, FERMT1, GALNT7, GLIPR1, GNA14, GOLGA8A, GPM6A, GPX2, GUCY1A1, HLA-DMB, HMGB3, HMGN3, HOMER3, HOPX, HPGD, HS2ST1,
HSD17B6, HSPB8, ICAM2, IFI6, IKBKE, INAVA, INSM1, IRS1, ITGAE, ITGB2, ITPA, KCNJ15, KCNJ16, KDM5D, KIF23, KLF6, KRT1, KRT13, KRT7, KYNU, LGALS9, LMO3, LPCAT1, LRRC37A3, LY6D,
LY86, LYN, LYPD3, LYZ, MAL, MAP7, MARCKS, MFHAS1, MGP, MMP12, MMP7, MS4A4A, MS4A6A, MTCL1, MYBL2, MZT2A, NDRG2, NEBL, NFASC, NPR3, NR2F1, NR2F2, NRCAM, NREP, NRIP3,
NT5C2, NTRK2, PAN2, PCNA, PCP4, PDLIM2, PERP, PHLDA2, PI3, PIM1, PLS3, PNMA2, PODXL, PPP1R3C, PROM1, PSCA, PSMB4, PTGER4, PTPRO, RAB25, RAMP3, RARRES1, RCN1, RGS10, RNASE6,
RNASET2, RND3, RNF125, RPS4Y1, RRS1, S100A10, S100A7, S100A8, S100A9, SCAND1, SCD5, SDC1, SEL1L3, SEMA3F, SERPINB3, SERPINB4, SETBP1, SFN, SIK1, SLC5A6, SLC6A3, SMAGP, SNAP25, SNCAIP, SNRPF,
SPAG1, SPARC, SPATS2L, SPINK1, SPINK2, SPINK5, SPRR1A, SPRR1B, SPRR2B, SPRR3, SSR3, STC1, STS, STUB1, SYT1, TACSTD2, TARBP1, TCIM, TCN1, TDG, TESC, TKT, TLK2, TLR4, TMED3,
TMEM160, TMEM176B, TMEM45A, TMPRSS4, TNFSF13, TP53, TP63, TPPP3, TRIM16, TRIM29, TSPYL5, TUFT1, TXN, TYROBP, UBA6, USP9Y, VSNL1, VWF, WASHC4, XPO7, ZDHHC11, ZNF551, ZNF652

Down-regulated or lower (245):
ZFP36L1, GMPR, IL7R, DNAJA3, VAMP2, ENPP4, HADHB, AKAP7, BTG2, MAGEA4, LRRC15, PF4, CES2, JCHAIN, TWIST1, VAMP1, ALDH1A3, SCGB2A2, IKZF1, MN1, TPD52L1, ZEB2, XYLT1, JADE3, ANPEP,
MLF2, RBP4, MAMLD1, INSIG1, S100A12, TAC1, NRGN, TSC22D1, IL11, IFRD2, GPI, SLAMF7, NFATC3, EGR3, CD19, PTGIS, CCR7, SLC26A3, TUBG1, HMOX1, DHCR7, CEACAM8, SI, CFB, TXNIP,
DEFA4, ADIPOQ, MPHOSPH8, GSPT2, GPC3, PLIN1, CLC, VAPA, BCAR3, CXCL10, ARMCX2, TGFBI, PRDX2, ARNT2, ACSL4, IL6, ALDH2, CAPN3, PCK1, HLA-DRA, HUWE1, G0S2, FOXO1, RUNX3, KLRB1,
GPR137B, PRKAR2B, PPP2R5C, ANKRD10, OGN, CNN3, SERPINA1, GAB2, EPHX1, CTSK, SERPINE2, ANXA3, MT1E, TGFBR3, GEM, LDHA, TOM1L1, CLNS1A, ST6GALNAC2, CKB, CNOT4, LPIN2, APOB, FADS1, PEG10,
RORA, GPR171, CDC20, RELB, PJA1, DLX2, CYP1B1, CXCL13, ALOX15B, SLBP, TFPI2, NMT2, CIDEC, RBP1, KLK5, CA2, SCGB2A1, SGMS1, FIS1, DLD, ANKRD12, RAPGEF4, MMD, DNAJB9, AVPI1,
NSG1, E2F2, MRPS16, IDI1, MT1H, LTF, BEX4, CDKN1C, RAD23B, SNAP29, IGFBP2, BICC1, AMDHD2, PSTPIP2, PRAME, PDZD2, NR3C1, CCNG2, SMARCA1, ITPKB, HTRA2, TPP1, LGALS3, MAGED1, FAXDC2,
MMP8, CCDC92, SCGB1D2, BLVRB, PTGER3, SERPINB9, LHPP, FOLR1, MT1G, PIK3R1, CADM1, APOD, AP2B1, TRIB2, VTCN1, LEF1, NID1, FBXO2, FKBP11, PPBP, STAT3, PFKM, TCL1A, MID1IP1, PEA15,
ADH1B, CTH, SECISBP2L, CD74, PID1, FADS2, STK10, MXI1, ZCCHC24, ABCA8, CCDC69, SMC1A, TPD52L2, APOA1, TGIF1, RGL1, SLC26A2, CYBRD1, GNAS, CAPN2, ARG1, AADAC, FABP1, CHST2, TMEM164,
RRAGD, SIRT3, ZNF281, HBP1, CDK16, TIMP3, ACAT2, ASS1, UAP1, PTGS2, BRD3OS, MAF, STC2, ECI2, SFRP1, GHITM, MIA, THBS4, CD9, WNT5B, SPON1, C2CD2, LDLRAD4, RAB9A, LRIG1,
CORO2B, DYNLT1, ELL2, FEZ1, BTG3, IRF4, OPTN, ADIPOR2, PAK1, ELOVL5, BRD4, RXRA, KIFAP3, HSPA1A, PNKP, ADA, MARF1, SST, RARA, LPL
